Gene set: NFE2L3
Species: Homo sapiens
Database: Harmonizome dataset LINCS L1000 CMAP CRISPR Knockout Consensus Signatures
Description: nuclear factor, erythroid 2-like 3. This gene encodes a member of the cap 'n' collar basic-region leucine zipper family of transcription factors. The encoded protein heterodimerizes with small musculoaponeurotic fibrosarcoma factors to bind antioxidant response elements in target genes. This protein is a membrane bound glycoprotein that is targeted to the endoplasmic reticulum and the nuclear envelope. Pseudogenes of this gene are found on chromosomes 16, 17, and 18. [provided by RefSeq, Mar 2009] (NCBI Entrez Gene Database, 9603)
Link: https://ncbi.nlm.nih.gov/gene/9603
Set type: gene perturbation
Association: gene-gene associations by differential expression of gene A following perturbation of gene B
Measurement: gene expression by L1000 assay

Increased expression (250):
MAP7, HS2ST1, COG7, GNAS, NFATC3, SRC, CDC20, CCNB1IP1, OXA1L, PROM1, PCP4, ADAT1, LPAR6, S100A8, ABCB1, PHACTR2, PON3, PDE4D, PCSK1, GPM6A, FABP7, FERMT1, MPZL2, SPOCK2, FAM169A,
RAD23B, TIMP3, PCYOX1, ACTR2, CADM1, NKX2-2, COL4A6, CEACAM6, ATP8B1, TSPYL4, SLC27A2, PLEKHA1, RBM34, SORL1, GNLY, TARP, CHGB, INAVA, PAH, PDE3B, FAM120A, APOA2, LGR4, KLRC3, ANXA3,
SLC39A8, DAZAP2, PDIA3, NKG7, EML4, MAP3K5, SH3YL1, IL27RA, HPD, HOPX, INSIG1, XYLT1, MGAT4A, OLR1, PRKCB, PPM1H, AHSG, TOMM20, ELANE, RGCC, H2AZ2, VANGL1, SLC14A1, LRP5, MCM9,
HAUS4, NPIPB3, EXPH5, GGH, GANAB, G3BP2, FABP1, CDS1, TIA1, SRP9, THBS1, COPA, ZNF91, HACD3, BCLAF1, CDH13, PGAM1, DEK, ARHGDIB, PDLIM1, GABRP, COL9A3, BCL11B, GZMA, SLC22A3,
GPR171, LY6H, CYP39A1, DCHS1, POLR2D, PGAP1, NUCKS1, SPAG1, ESRP2, ERBB3, ODAM, UQCRC2, SCRG1, ALDH5A1, ITIH2, CACNA2D2, SLC47A1, PKP2, GZMB, POU4F1, CCNA2, RPN2, TTC19, ABCC6, TSPAN6,
WFDC1, DHRS2, ZNF652, PCSK1N, PTPRN2, CDC14B, RAD21, S100A10, ANP32E, SRSF1, CCL4, BRINP3, COL4A3, ERGIC2, ACTN1, DMAC2L, ABHD2, GNA13, IL10RB, LTF, PBX1, RHOBTB3, PRR11, CD8A, TRMT11,
IDI1, CORO1C, KLHL23, GLUL, SLC26A2, CALML5, RNF130, PUM2, AGPAT5, LEPROTL1, CLEC2D, MAN2A1, PPP1CB, TACSTD2, F2R, CXADR, MIS18A, ASF1A, HIP1, CST7, CEACAM1, PEG3, GASK1B, SERPIND1, A2M,
ZNF266, GNPTAB, YWHAQ, SMAD7, PRUNE2, SUSD5, ARL6IP1, RNF125, GFAP, GDE1, PRSS21, DKK3, SCD, APOM, GTPBP8, PYROXD1, CHD9, HACD2, SNHG14, SLC1A1, NIP7, COPB1, PAFAH1B1, BAALC, GMCL1,
METTL9, ASGR2, CLDN3, CPD, CCNC, DHTKD1, BCHE, ARL5A, ABAT, CD69, KLRK1, ID3, TMEM158, FGF14, TOR1AIP1, SQLE, LGR5, XCL1, APOA1, KYNU, USP34, TRMT2B, SMC2, DENND1B, RAB5C,
CCL14, IARS2, SEPTIN7, SFTPB, ASPM, DAD1, PERP, REEP1, FN1, GZMH, KCNK3, HS3ST1, QPCT, TAF9B, ALDH1B1, SC5D, SRP72, ZMYND11, S100P, ABITRAM, MSMO1, TGFBR3, KRT14, NAP1L1, CAPRIN1

Decreased expression (249):
SSBP2, ATF3, FIS1, DEFB1, CFD, AKAP12, CLU, CFH, TUBB2A, SERPING1, MME, DEPP1, UCHL1, PDGFRL, IGFBP6, SPINK1, MX1, CA12, MZB1, CHEK2, IRF7, NID2, ZBTB18, KIAA0930, C1S,
CXCL14, PITX3, JCHAIN, PLAAT3, CD36, CXCL12, TMEM140, MDK, HILPDA, IFIT1, CNOT4, AHNAK, SRPX, SEMA3C, MX2, COLEC12, RRAGD, IL1R1, SULT1C2, ISG15, PCOLCE, GULP1, CYB5A, NIBAN1, CHST15,
TNNT1, BIRC3, PSMD4, ADIRF, IFI27, H1-2, ARHGAP29, DOK5, C1R, DCN, MAFB, PFKM, TFPI2, OLFML3, GBE1, ADAMTS1, ATP6V1D, NAV3, BIK, STC1, PLXNC1, TPM2, PFKFB3, H2AC6, GDF15,
DUSP5, COL14A1, CSRP2, IFI6, IFIT3, TBC1D9, LAMA2, GNG11, LY96, G0S2, MMD, ANK2, BST2, ALOX5, FBLN2, PLAAT4, ASS1, MACIR, PROS1, PLS3, CXCL2, HERC5, HK2, TWIST1, GMPR,
ADAMTS5, H2BC5, IL15, MMP19, TPSAB1, CDH6, LY86, INHBB, CLEC3B, AKR1B10, BEX4, HMOX1, AKR1C3, LAMB2, SVEP1, SELENBP1, CILP, BLVRB, PMP22, RND3, HSPA2, AHNAK2, OXTR, SGCE, TM4SF4,
TYMP, MAGEA3, CLTB, TSPAN8, KLK11, NUDT11, BHLHE41, PIM2, BIN1, ADM, SCGB2A2, POU2AF1, MXRA5, CXCL8, SP110, SLC7A8, GNAI1, APOL2, BUD31, NAMPT, JPT1, GOLM1, UCP2, PLXNB2, PI3,
AFF1, PLBD1, BTG2, CCNG2, AXL, COL5A2, FBLN1, GPRC5A, ASNS, MT1X, CRISPLD2, CRYBG3, CELF2, RALBP1, BICC1, KLK7, PRRG1, STC2, SLIT1, ADRA2A, PDGFD, CYP1B1, SLC15A3, VNN2, PPARG,
CRABP2, LIF, DHCR24, CYB5R1, TRIM22, COX7A1, PDE1A, RGS2, GAS6, NOTCH3, XAF1, NUPR1, STEAP1, FBXL7, SLC43A3, TRIOBP, H2BC12, F2RL1, TBC1D16, GAS1, IFI30, DAXX, ZNF217, LGALS3BP, CDKN1C,
SHOX2, WARS1, THY1, OAS2, FEM1C, RRAS, MVP, SMCO4, RCAN1, GFPT2, CPEB1, IGF1R, ADH1B, ECM2, TSPAN3, TNFAIP6, PTK2, PRKAR2B, CCN5, ZNHIT1, KCNJ2, CFB, SLC39A14, PLEKHO2, SPON2,
NME3, SLPI, REG1A, PLK2, CSF2RB, ALCAM, BAG2, SOX9, GAB2, KLF4, GJA1, ANPEP, FLNC, TIMM8B, MID1IP1, ZSCAN18, COL5A1, MT1E, ABCC4, LPAR1, ZCCHC24, FABP4, TMEM131L, SCGB1D2
